# GSE254155_1_v_0_per2_mouse

Organism: Mus musculus (genes given as human orthologs)
Source: Harmonizome dataset RummaGEO Gene Perturbation Signatures
Set type: gene perturbation
Association: gene-gene perturbation associations by differential expression of genes across RNA-seq samples from NCBI GEO
Measurement: gene expression by RNA-seq

hypothalamus sex male strain b6/j control ad libitum fed timepoint zt16 vs hypothalamus sex male strain b6/j per2 ko 16 hour fast timepoint zt16 (RummaGEO, )

Increased expression (202):
AASS, ACER2, ACOT11, ACSS3, ADA, ADIPOR2, AFF1, AGT, AHNAK, AK3, ANGPTL4, ANKRD13A, ANXA1, ANXA3, ARHGEF10, ARHGEF37, ARL4D, ARRDC2, ATOSA, ATP10A, ATP6V0E1, B3GALT5, B4GALT1, BAMBI, BBOX1,
BCAT1, BCL2L1, BTAF1, C2CD2, CARHSP1, CASTOR1, CBS, CCN2, CD101, CDKN1A, CEBPA, CEBPD, CGA, CITED2, CMTM3, CPM, DAAM2, DBNDD2, DCLRE1B, DDIT4, DIO2, DPH3, EFR3B, EMILIN2, ENDOD1,
ERRFI1, ETNPPL, FAM107A, FAM20A, FAM3B, FAM43A, FAS, FBLN5, FKBP5, FRMPD1, FSHB, FZD2, FZD4, GALNT15, GJB6, GLUL, GPT2, H6PD, HAPLN2, HEPH, HIF3A, HMGCS2, HR, HTRA1, IDE,
IFT27, IGDCC3, IKZF2, IL12RB1, IL6R, IRAK2, ITGAD, ITIH3, ITPK1, KCNF1, KCNK1, KCNN2, KCNT1, KCTD9, KDM3A, KLF13, KLF15, KLRG2, LHX3, LIFR, MAFF, MAGEL2, MAPK4, MAST3, MAT2A,
MBOAT2, MERTK, MFSD2A, MS4A4A, MTNR1B, MXD4, MYCL, MYOCOS, NDE1, NET1, NFKBIA, NMRAL1, NOSTRIN, NOTCH4, NPY, NRROS, NT5C3A, NXN, OGDHL, PCOLCE2, PDGFD, PDK4, PHACTR3, PHACTR4, PHYHD1,
PLAT, PLD1, PLEKHF1, PLIN4, PNPLA2, PNPLA7, POU2F3, PPP1R16B, PPP1R3C, PPP1R3G, PRODH, PSAT1, PSCA, PSMA1, PTGFRN, PTPDC1, PTPN11, PXYLP1, RAB31, RASL11B, RGS2, RHOJ, RHOU, RHPN2, RIN2,
SACK1D, SCG2, SCN4B, SCRG1, SDC4, SELENOP, SESN1, SGK1, SGK3, SH2B2, SLC10A6, SLC19A2, SLC25A13, SLC29A4, SLC2A1, SLC6A1, SLCO3A1, SLFNL1, SMIM3, SMOX, SPHK1, SPNS2, SPSB1, SRXN1, STAB2,
STXBP3, SULF2, SULT1A1, SUN2, SUSD6, TCIM, TEKT4, TESPA1, THYN1, TIMP4, TMA16, TMEM52, TNS3, TP53INP1, TRIB1, TSC22D3, TTYH1, TXNIP, UCP2, UCP3, USP54, VGF, VWA5B2, XDH, ZBTB16,
ZFAND4, ZNF276

Decreased expression (192):
ABCB11, ABLIM3, ADAMTS4, ADCY8, ADGRE5, ALPL, ASB1, AXIN2, BFSP2, BHLHE40, BHLHE41, BTBD9, BTN2A2, C2orf72, CA2, CACNA1G, CACNG5, CASKIN2, CD180, CD34, CDC42EP1, CDC42EP4, CDK5R2, CEP170B, CHN2,
CORIN, CPNE2, CRACD, CRTAP, CRYAB, CX3CR1, CXCL12, CXXC5, CYYR1, DBP, DOCK1, EDNRB, EEIG1, EFHD1, EFS, EML1, ERMN, ETS1, EXTL3, FABP7, FAM124A, FGFR2, FGFRL1, FLI1, FMNL3,
FNBP1, FRMD8, FSCN1, FZD10, GAB1, GABBR2, GAREM2, GATM, GNA12, GNAI1, GPR12, GPR153, GPR34, GPR37, GPR55, GRM8, HES5, HEY1, HMGCS1, ID3, IGDCC4, IL10RB, IL6ST, INSC, ITGAM,
ITM2A, KCNA6, KCNJ10, KCTD14, KDR, KLHL18, KLHL23, LAPTM5, LEF1, LPAR1, LPCAT2, LRIG1, LRRC3, LTBP4, LTF, LY86, MAP4K4, MAP6D1, MBOAT1, MCAM, MGLL, MICALL1, MOB3B, MPP2, NDP,
NES, NIPAL3, NKD1, NKG7, NKX2-2, NKX6-2, NOL4L, NOTCH1, NPY2R, NR2F1, OPALIN, P2RY12, P4HA1, PAMR1, PDE1B, PDE8A, PHGR1, PIK3C2B, PIPOX, PLEKHO2, PLPP3, PODXL, PRAG1, PREX1, PRKCH,
PTPRA, PTPRB, RAMP3, RASGRP3, RBM44, RGMA, RGS16, RGS8, RHCG, RIMS3, RNF130, RNF44, RPH3A, SALL1, SALL2, SEPTIN5, SERINC5, SERPINH1, SH3PXD2B, SHANK2, SHANK3, SHISA9, SHISAL1, SHTN1, SLAIN1,
SLC13A5, SLC14A1, SLC1A4, SLC2A5, SLC30A10, SLC38A3, SLC6A6, SLCO1C1, SMO, SOBP, SOX10, SOX12, SOX13, SOX2, SPATA2, SREBF2, STRN4, STUM, SYN2, SYT7, TEX101, TIE1, TIMP2, TNFRSF19, TNRC18,
TOM1L2, TRIB2, TRIM36, TRIM59, TRIM8, TXNRD1, UGT8, UNC5B, VWA5B1, WNT4, WNT7A, WNT7B, WNT9B, YPEL2, ZBTB1, ZEB2, ZIC2

Study: GSE254155
Link: https://rummageo.com/term-search?q=GSE254155
